Organism: Homo sapiens
Source: Enrichr library RNAseq Automatic GEO Signatures Human
Set type: genes differentially expressed between conditions of a GEO RNA-seq study

Up-regulated or higher (250):
AL136097.1, UGT3A2, GSTP1, LDHA, CPT2, A4GALT, PPA2, NACA, ENO2, RP4-539M6.19, PPIA, ARFGAP3, ENO1, HTATIP2, DNAH17, POC1B-GALNT4, SELENOW, TMEM35B, CDK3, NDUFB8, RP4-669L17.8, H4C15, ACTG1, IL10RB, CSPG4P5,
HSP90AA1, RPA2, CWC15, COX16, COX5B, RPL21, RPS7, UBL5, IRF7, PDK1, SMIM11, LAMTOR2, CCNB1, INHBE, CDC25B, RPL24, STAT1, ATP5PO, NKX2-8, RPL9, RPL34, RP11-572P18.1, GLO1, TROAP, GSTO2,
ANTKMT, IRF9, PGAM1, HP1BP3, SLC25A29, HGSNAT, RPL4, HELZ2, TRIM25, NOL3, IRX4, RPL35A, MIF, LRPAP1, PWP2, AAGAB, PKD2L2, C1orf74, LSM4, TMEM80, RPS3A, COMMD4, ACY1, RP11-104G3.2, RPS25,
RPL29, PLSCR1, RPN2, PCK2, ZNF675, RPLP2, NBDY, CCT3, TOMM22, HSPH1, PSMA5, SLX1A, LZTS1, ASNS, SHF, TSEN34, IFIT1, TCTN3, RPS20, ATPSCKMT, DERL2, RTL10, EIF2AK2, CKAP4, ANXA11,
TSR3, RPS2P46, PRSS23, AC013264.1, HSPD1, RPS12, COX8A, DHX58, BZW2, EPSTI1, ALPK1, AMDHD2, IFIH1, NEURL1B, MRPL20, PARP10, ZNF823, RPL11, SSR2, UAP1, RPS21, NDUFV2, RPS13, ATRAID, DDIT4,
FABP5P7, NDUFS8, NKAP, SULT1A4, GTF2H5, HSPA6, STIMATE-MUSTN1, PUSL1, RPS19, TAF12, PCDHGC4, RPL15, EOLA2, RPL14, SESN2, RIMBP3, UBE2F-SCLY, ISY1-RAB43, NUPR2, DNAJB1, RPL10, AL589743.1, RBM3, ANKRD1, GSTA4,
IFIT3, EIF3F, RPL23AP42, TCEA1P2, FOXM1, AS3MT, ODC1, RP11-108K14.8, SAMD9, NDUFA7, COPS9, CALCB, RPL27A, RANBP1, PLCB2, RGS10, PBXIP1, TMEM256, CTSA, IFI6, HEXA, RP11-80H18.3, BST2, PSMA2, RPSAP54,
ZNF706, MED18, EIF4EP2, METTL8, IFI44L, EMILIN3, EIF4A1, PLOD1, RP11-178L8.4, PGK1, THEM4, HSPA1B, SMIM7, NME1-NME2, PSMA3, CH507-9B2.3, RPL19, IFITM1, EEF1A1, PRDX4, DNAJA1, EIF2S3, HTRA3, SLC16A9, DDX60,
PTTG1, RPS8, ISG15, RPL35, BHLHE40, LGALS3BP, IFIT2, HDGF, HSPA8, HMOX1, RPS10, SERPINH1, RPLP0, CETN2, KRT8, EGLN3, RPS6, OASL, CCL5, UQCRC2, ZNF32, MDK, PRDX1, TAX1BP3, SACK1F,
TXN, RPS27, FRMD4A, VIM, BNIP3, MTRNR2L8, FTL, ARMCX7P, GALK1, KCTD19, CKMT1A, OAS3, RPS4X, CTRL, ITGB8, UNC119, HSP90AB1, FAM156B, ANAPC5, RIGI, CHCHD2, HERC5, MRPL41, CREB3L1, MAGED2

Down-regulated or lower (250):
ABC14-864958H18.2, AC011330.5, AC022182.2, AC026248.1, ACTR1B, AEBP2, AEN, AFF4, AGL, AK9, AL109923.1, AL513122.2, ALKBH8, ANKRD28, ANKRD50, AP4E1, ARID4A, ARID4B, ARID5B, ASH1L, ATF7IP, ATRX, ATXN2, BCOR, BLTP3B,
BMAL1, BMPR2, CASS4, CAV2, CBLL1, CCAR1, CCT6A2P, CCT6A3P, CDCA2, CDCA8, CEMP1, CENPE, CEP170P1, CEP295, CH17-264B6.3, CHD2, CHRNB4, CKAP2L, CNOT4, CPEB4, CTD-2132N18.3, CTD-2369P2.12, CTD-3092A11.3, CTTNBP2NL, CYS1,
DAAM1, DDR2, DENND4A, DEPDC1, DMXL1, DNAI4, DNAJC25, DRP2, DUSP8, EIF3CL, EMC9, EP300, ERBIN, FAM193A, FBXO48, FGD6, FSD1L, G2E3, GALNT4, GAN, GGNBP2, GH1, GLCCI1, GOLGA4, GPATCH8,
GPR50, GRAMD4P3, GTPBP10, GZF1, H2AC6, H2BC11, H2BC15, H2BC18, H3C6, H4C14, H4C5, H4C8, HDAC10, HELQ, HERC1, HIVEP2, HMMR, ITFG2, ITPR2, JUN, KDM5B, KDM6A, KIDINS220, KIF20B, KIF24,
KIF5B, KLF10, KLF3, KLF6, KLHL33, KRCC1, KRTAP19-1, LATS1, LMBRD2, LNX2, LRCH2, LRP1, LRP4, LRRC37A4P, LTN1, LYST, MAGI1, MARCHF7, MED13L, MEF2A, MEF2C, MGAM, MKI67, MOAP1, MORC3,
MT-ATP6, MT-CYB, MT-ND4L, MT-ND5, MYCBP2, NBPF10, NCAPG, NFAT5, NPIPB3, NR1I3, NR3C2, NRXN3, NSD3, NUP214, NUP98, NUS1P2, OVGP1, PARG, PELI2, PHF20, PHF20L1, PHF21B, PI15, PI4KA, PIBF1,
PLIN1, POC5, POLR2A, POLR3C, POMZP3, POU2F1, PPFIA1, PPM1B, PPM1D, PPP1R12A, PPP1R14BP3, PPP1R16A, PPT2-EGFL8, PRC1, PRPF8, PTGES3L-AARSD1, R3HDM1, RAB43, RAPGEF6, RASSF1, RENBP, RFX3, RGP1, RIMBP3B, RIOK3,
RNF111, RP1-241P17.4, RP11-111H13.1, RP11-244H3.4, RP11-432B6.3, RP11-468E2.2, RP11-619A10.1, RP11-958N24.1, RP13-1032I1.10, RPGRIP1L, RPS10-NUDT3, RSBN1, RSBN1L, RYBP, SASH1, SCAND3, SETD2, SGO2, SHE, SHISA4, SLC9A8, SLF1, SLX1B, SMG1P3, SMG1P5,
SMG7, SNHG32, SOCS7, SOX6, SRRT, STX16-NPEPL1, STXBP4, STXBP5, SULT1A3, SYS1-DBNDD2, TACC3, TINCR, TMEM198, TNKS, TNXB, TPX2, TRIT1, TTLL5, TUT4, UBE2K, UBL3, UBR4, UBXN7, USP24, USP39,
WASH4P, WDR35, WDR62, XRCC1, XRN1, YTHDC1, YY1AP1, ZBTB11, ZBTB21, ZC3H7A, ZFAND3, ZFP91-CNTF, ZIC5, ZNF148, ZNF425, ZNF441, ZNF585A, ZNF624, ZNF654, ZNF767P, ZNF770, ZNF79, ZNG1C, ZSWIM5, ZZZ3

Gene set: Foxm1 Hek293T Reconstituted Isoforms GSE126564 1
Study: GSE126564
